# Fluspirilene

Organism: Homo sapiens
Source: Enrichr library LINCS L1000 Chem Pert Consensus Sigs
Set type: genes differentially expressed after treatment with a drug or compound
Resource: https://maayanlab.cloud/sigcom-lincs/#/Download

Up-regulated or higher (246):
LGALS1, PI3, ACSL3, HMGCR, CRABP2, IFITM1, SERPINC1, DOK5, ROBO1, AHNAK, IL1RN, MREG, TMEM131L, PPP1R3C, ZNF652, AMBP, QPRT, DSG3, LIPA, CYP1B1, KMO, FADS1, POU2AF1, CYP2C9, DPYS,
DHCR7, MXI1, DNAJB9, AZIN1, CEACAM5, SLC1A1, SIRT3, TMPRSS11D, REG1A, TUBA1A, KCTD12, KRT19, IFI6, IFIH1, MVD, GREM1, HMG20B, ANXA6, OAT, FN1, MSMO1, SCGB1D2, ATG3, DPYD, DIO1,
RDH11, DLK1, SORL1, MMP1, DIPK1A, CSTA, GM2A, SCGB2A2, BHMT, APOB, LIPG, KLK11, ACAT2, SQLE, CTNNB1, CASP2, CYB5A, EMP3, MEIS1, TFPI, SERPIND1, S100A14, PAH, SERPINA3, CYP51A1,
SPRR1A, PSMD10, SDCBP, PLAC8, SERPINB5, DHCR24, EBP, SLC6A14, SLC5A6, GLA, TLK1, KAT2B, LRIF1, ATP6V1A, LPIN1, ST6GAL1, HERPUD1, TRIM29, YPEL5, CRYBG1, KRT6B, LYZ, GATM, TM4SF1, S100A7,
PNPLA3, ABCC5, ITIH2, OAS1, PLIN3, F12, AQP9, TF, SFRP1, NSDHL, NEU1, RCBTB2, CCNG2, SERPINB2, GALNT6, APOA2, FGG, TMEM41B, NMI, UGT2B4, DBI, LYN, ANXA1, SPP1, MRPS16,
F5, SPRR1B, SLC2A6, PRKCA, OPN3, AHSG, NR3C1, CAPG, FADS2, FMO5, IFITM2, NOP10, AKR1B10, SCD, SGK1, SERPINB3, FASN, SPRR3, TMEM97, ACLY, GSTA1, SEL1L, PDZK1IP1, SH3BGRL, NREP,
MAGEA3, SPATS2L, PANK3, ATP6V1D, PBX3, DDIT4, ANPEP, FDFT1, ALDOC, LDLR, ALDOB, PGM3, TMT1A, AK4, USP25, PROM1, UGT2B28, ELOVL6, SC5D, IFIT1, VAT1, GLUL, APOH, FDPS, PIPOX,
BNIP3L, IL17RB, FGFBP1, PLAT, IDH2, CREB3L2, PCTP, PEG10, HMGCS1, EIF5A, SRC, KLK12, FST, IDH1, ST3GAL6, GAS1, LSS, GABRP, SREBF2, SERHL2, SSBP2, CSTB, ECM1, APOC1, DHRS2,
HSD17B7, TM7SF2, MBOAT7, CETN2, CYP2E1, AACS, CRNN, TTR, GC, SLC7A11, ERG28, TNFRSF11B, ACOX2, SERPINE2, TSC22D1, KRT6A, KYNU, YWHAZ, BBOX1, FMO3, APOA1, MMP12, CD52, PEG3, IDI1,
APOC3, CEACAM6, MORF4L2, NPC2, CYP2C18, GALNT3, IFI16, RHCG, SPRR2B, KRT23, ALCAM, CD59, ISG15, KLK10, CDKN1B, INSIG1, PLSCR1, SLC2A10, MCTP1, SATB2, ALB

Down-regulated or lower (246):
DNM3, DLC1, CD320, COMP, NRN1, EGR1, COL21A1, PUS7, FBLN5, EIF5B, CACNA2D2, CCN2, AP2A2, ECM2, GJA1, AGR2, IKZF1, FBLN1, BAG2, PDGFRA, GIMAP4, BMP2, TM9SF3, TCIM, EMX2,
OLFML2A, TGFB1, VCAM1, MAN1C1, TFPI2, SEMA5A, PLPP1, ADIRF, TAX1BP3, RERE, NR4A1, FUS, TSPAN13, CXCL14, C1QB, FRZB, ADGRF5, CXCL13, TUBB4A, ADGRG2, ARID5A, SLCO2B1, PLS3, EDF1, RAI2,
ITM2A, MXRA7, LAPTM5, EPHX1, CX3CR1, LAMA5, ID1, AKR7A2, AQP1, ADORA3, COL6A2, HCLS1, ENPP4, FYB1, CYP26B1, FOXO1, VWF, PDE4D, PRPF19, FCGBP, LAMB1, GIMAP6, FPGS, MT1M, GPM6B,
COX7A1, CADM1, SMPDL3B, AKR1C3, IL2RA, SEMA3C, SLPI, UBA1, TAGLN, VSIG4, CAV2, SOCS3, RGS2, NVL, SLIT2, LPAR1, CCN1, CP, ST3GAL5, F13A1, ANK3, HSPG2, PA2G4, ARHGEF10, P2RY14,
NME3, SOSTDC1, MSMB, RADX, CLU, RNF167, LPCAT1, CFH, ABCG1, PTGDS, ACTG2, ID3, PDK4, PLAAT3, TMEM176B, BCAT2, TWIST1, CPM, OGFOD3, NEDD9, PRKCSH, GZMK, MYO5C, INA, HSPB8,
GRIA2, CAV1, NNMT, GZMA, ZIC1, HOXB7, ALOX5AP, LGALS3BP, NLGN4X, EPCAM, CNPY3, PLA2G2A, ZBTB16, NR4A2, EPB41L3, PRKACB, RPS6KA2, NOP56, FAM107A, PFN2, GYS1, GIMAP5, LIMCH1, ACKR1, SNAP25,
BGN, PNMA8A, PCSK1, TNS3, NELL2, DNAJA3, PRUNE2, LANCL2, EIF3B, TENT4A, CASP3, NUAK1, EGR3, TBC1D16, APOD, ZNF91, SELENOW, C3, GPI, ACTN4, CHMP4A, GOLM1, CKB, APLNR, RPH3AL,
WTAP, COL3A1, ODC1, POLR2I, CD163, MAP4K1, LUM, GPN2, EFHC1, RCAN2, AMDHD2, C1QA, PLSCR3, MID1, ASPN, MECOM, CSGALNACT1, AMOTL2, SORBS3, MRPS2, IGF1, MSX1, ACTA2, SPARCL1, KRT7,
FABP4, FGFR1, MXRA5, IL13RA2, RETREG1, PTCH1, CCDC86, UCP2, DLD, SRRT, DCLK1, PAEP, CCN3, CIRBP, ENPP2, RTN1, LAPTM4B, SLC25A4, JAG1, AIM2, RAD23A, NCOR2, FIS1, CLEC3B, AOC3,
CD93, NAP1L3, ESR1, NOTCH1, BTG2, FOSB, ABCC3, CD44, SLC26A2, DMAC2L, MET, SLC39A14, HNRNPM, CRYAB, BRD4, SOX17, STAB1, A2M, SIX1, CHGB, SCNN1A
